Gene list: Identifies Androgen Receptor-Regulated Prostate GSE110903 1
Species: Homo sapiens
Database: Enrichr library RNAseq Automatic GEO Signatures Human
Study: GSE110903
Set type: genes differentially expressed between conditions of a GEO RNA-seq study

Up-regulated or higher (250):
ABCA1, AC011330.5, ACP3, AHSA2P, AMIGO2, ANK3, ANKRD13A, ANKRD16, ANXA9, AOC1, AP000769.1, ASAP2, ATP11A, ATP1B1, ATP2B1, ATP7A, ATP8A1, ATXN1, ATXN7L1, BARD1, BAZ2B, BP-21264C1.1, BP-2189O9.2, BROX, BTD,
C1QTNF3, C1QTNF3-AMACR, C1QTNF6, CACHD1, CAMK2N1, CBFA2T2, CCDC14, CCDC83, CCDC92, CCDC9B, CCN3, CD200, CDH12P2, CDK8, CERK, CFAP69, CFAP70, CLEC18C, CNGA1, COL3A1, COL5A2, CPEB4, CSMD1, CSRNP3, CTC-435M10.3,
CTSK, CTTNBP2NL, CYB561A3, CYP3A7, DAB1, DAPK2, DDC, DENND1B, DIO1, DIPK2B, DNAJB4, DOCK4, DPY19L1, EFCAB11, ENPP7P4, ERBIN, ERV3-1, FAM111A, FAM228B, FBXO2, FBXO9, FDX1, FZD3, GABBR1, GARNL3,
GASK1B, GCC2, GNPTAB, GOLGA6L5P, GRB10, GRIK2, GRIK4, GTF2IRD2, GUSBP1, GUSBP4, H3C6, HADHB, HBEGF, HMGN3, HNRNPA1P73, HOXC13, HOXC4, ICA1L, IL1RN, IL6ST, ITPR1, JAKMIP2, JMJD1C, KALRN, KCNU1,
KIAA0408, KIF5B, LGALS8, LIM2, LNX2, LRP10, LRRC31, LRRN1, MACIR, MAN1A2, MANBA, MARK1, MARVELD2, MAST4, MATN2, MCC, MECOM, MED13, MID1, MORC3, MSRB3, MTERF2, MTHFR, MTND4P20, MYLK,
MYRIP, NAIP, NAPEPLD, NBEA, NCOA2, NCOA3, NCOA7, NDUFB4, NFAT5, NHS, NIPSNAP3A, NPIPP1, NPY4R, NRIP1, NUCB2, NXPE1, OCLN, OR51C1, PACRG, PAK2, PAN3, PARVG, PCDH11X, PCDH11Y, PCED1B,
PDP1, PEX13, PGAP1, PGR, PIK3R3, PINK1, PKIB, PLA2G2A, PLCB4, PLD1, PMS2, PPA2, PPT2-EGFL8, PTBP2, PTPN13, RABL3, RALB, RALGPS1, RBP5, RDX, REEP1, RFX3, RIMS1, RNF19A, RP11-1023L17.1,
RP11-124L9.2, RP11-1264N5.1, RP11-1275J23.3, RP11-1280N14.3, RP11-1415C14.4, RP11-195E2.1, RP11-32B5.1, RP11-420K14.2, RP11-460G11.2, RP11-823P9.3, RP11-98J23.2, RP13-1032I1.10, RP4-539M6.19, RPAP2, SATB1, SCYL2, SECISBP2L, SELENBP1, SERINC3, SERPINI1, SGPL1, SI, SLC12A6, SLC22A15, SLC26A10P,
SLC38A6, SLC38A9, SLC44A1, SLC5A1, SLC6A20, SLC9A7, SLFN5, SMIM14, SNURF, SOS2, SPATA6, SPTLC3, SSBP2, ST6GALNAC5, STK3, STRBP, STXBP5L, TAPT1, TARS3, TAX1BP1, TEX9, TMEM144, TMEM38B, TNFSF15, TP53INP1,
TRPS1, TSPAN3, TTC14, TULP4, UBE2F-SCLY, UGT1A10, UGT2B15, UGT2B29P, VPS54, VPS8, VWA2, WDR26, WNT2B, ZBBX, ZBTB20, ZBTB43, ZFHX4, ZMAT1, ZNF117, ZNF462, ZNF596, ZNF680, ZNF736, ZNG1E, ZSCAN30

Down-regulated or lower (250):
ABCC1, ABHD2, ACP4, ACSL3, ADAM7, ADH1C, AFF3, AGFG2, AKAP1, ALDH1A3, ALPK2, APEX2, APIP, ARHGEF26, ARSG, ASF1B, ATAD2, AURKB, BHLHA15, BTG1, C19orf48P, C1orf116, CADPS2, CCDC141, CDC25B,
CDC42EP1, CDC42EP3, CDCA3, CDCA4, CDK1, CDK2, CDYL2, CENPN, CHEK1, CHRNA2, CIP2A, CLGN, CMC2, CNKSR2, COQ8A, CSPG4P11, CYP11A1, DDIAS, DEGS1, DEPDC1, DHCR24, DLX1, DOT1L, DSC1, DSG1,
DUSP9, E2F1, E2F7, EBP, ELOVL2, ELOVL5, EME1, ENDOD1, ERCC6L, EXTL2, F2RL1, FAM174B, FASN, FBXO5, FDFT1, FEN1, FKBP5, FSBP, GALNT7, GHRHR, GINS1, GINS2, GINS3, GLYATL1, GLYATL2,
GNB4, GNPNAT1, GOLGA2P7, GREB1, GRIN3A, GRK2, GTSE1, GUCY1A2, HACD2, HEBP2, HMGB2, HMGCR, HOMER2, HPGD, IGFLR1, IL22RA1, IL6R, INCENP, IQGAP2, IQGAP3, IRS1, IRS2, KCND2, KCNMA1, KCNN2,
KCTD9, KDM4B, KIF15, KIF20A, KIF22, KIFC1, KLHL29, KLK15, KLK2, KLK3, KLK4, KNSTRN, KRT14, LCP1, LDLR, LIG1, LMNB1, LMNB2, LRRC36, LYAR, MAFB, MAK, MAP3K6, MBOAT2, MCM2,
MCM4, MFHAS1, MOGAT2, MRPS18A, MTFP1, MYBL2, NAV3, NCAPD2, NKX3-1, NNMT, NT5DC3, NTHL1, NUSAP1, OACYLP, OAS3, OR5B2, OR7E47P, OSBPL8, OTULIN, OTULINL, OVGP1, PAQR4, PCNX2, PDE9A, PDIA5,
PER1, PEX10, PKP1, PLA1A, PLA2G4E, PLA2G5, PLK1, PLPP1, PMEPA1, POLR1F, PPAN-P2RY11, PPFIBP2, PRAG1, PRIM1, PRKCH, PTCRA, PTGER4, PTPRJ, PTPRM, RAB27A, RAB3B, RAD54B, RAD54L, RARB, RASSF3,
RFC3, RIMBP3C, RP11-574F21.3, RUMY3, RUNX2, SACK1D, SAPCD2, SASH1, SCAP, SCARB1, SELENOP, SF3A2, SIPA1L2, SLC19A2, SLC25A22, SLC25A33, SLC25A37, SLC29A2, SLC2A3, SLC35F2, SLC38A4, SLC43A1, SLC45A3, SMIM13, SNAI2,
SNAPC2, SOCS2, SORD, SORD2P, SPDEF, SPECC1L, SPOCK1, SRM, ST14, ST6GALNAC1, STK17B, STK39, STYXL2, TACC3, TCOF1, TEX2, THBS1, TIFA, TM4SF1, TMEM109, TMEM201, TMEM97, TMPRSS2, TNFAIP8, TNS3,
TOP3A, TPD52, TRIM2, TRIM36, TRIP13, TRPM8, TSKU, TUBA3D, TUBG1, TWIST1, TYMS, UAP1, UGT2B24P, UGT2B25P, UNG, USP43, WDHD1, WT1, WWTR1, ZBTB10, ZBTB16, ZMIZ1, ZNF385B, ZNF511, ZWILCH
